# CPC016 ASC 24H-BRD-K80348542-10.0

Organism: Homo sapiens
Source: Enrichr library LINCS L1000 Chem Pert
Set type: genes differentially expressed after treatment with a drug or compound
Resource: https://clue.io/

Up-regulated or higher (212):
ABCA5, ABCG1, ABHD2, ACSBG2, ADAM22, ADAMTS7, AGO2, AMDHD2, ANKRD10, ANKRD17, ANKRD36BP2, AOC4P, AOX1, APBB2, APOL2, AQP1, ARFIP2, ARG2, ARHGAP26, ARHGAP32, ARID4B, ARID5B, ARRB2, ASAP3, ATAD3A,
ATF1, ATG9A, ATP2B2, ATP6V0A2, ATPAF2, ATXN10, ATXN7L1, AURKA, B3GALNT1, BAG4, BAP1, BCL7C, BEX4, BICD2, BIN3-IT1, BMP15, BNC2, BRAP, BTC, BTN2A2, BTN3A1, BUD31, C11orf71, C1orf116, C6orf62,
CACYBP, CALM1, CALU, CARMIL1, CASKIN2, CASP10, CASP6, CCDC59, CCDC6, CCL25, CCL5, CCND2, CD4, CD47, CD48, CDADC1, CDC14B, CDK11A, CENPF, CEP104, CERS4, CGGBP1, CHAF1A, CHTOP, CIAO3,
CNTNAP2, COQ8A, CRBN, CREB3L1, CRKL, CSNK2A1, CSTF2T, CYLD, CYP20A1, CYP4A11, CYRIA, DAP, DCT, DDAH2, DDO, DDX60, DHX40, DNAAF2, DPEP1, DUS2, DUSP3, DYRK1B, DYRK2, DYSF, EI24,
EIF1AX, EIF4E2, EIF4EBP1, ELAC2, ELF5, ERAP1, ERBB3, ESRRA, EVL, F7, FAM174C, FAM53C, FARP1, FBXO21, FGA, FGF6, FGFR2, FLOT1, FOXF1, FRY, FTSJ1, FUT6, FUT7, FZD8, GABRA2,
GABRB2, GALNS, GARRE1, GATA4, GIN1, GOLM1, GRIK2, GRK3, H2BC4, H4C5, HEG1, HERC6, HFE, HNF4G, HR, HSF1, HTATSF1, HTR3B, IFNA2, IL4R, INKA2, KCNK1, KIF20A, KIF5C, KLHDC8A,
KLHL21, KRT84, KXD1, LHCGR, LOX, LSM14A, LSR, MAMLD1, MFF, MYL9, MYO1F, NALF2, NFX1, NPHP4, NPRL2, NR1H2, NUP93, ODR4, OGFOD3, OPLAH, OXA1L, P4HA2, P4HTM, PAN2, PAX8,
PGM5, PLXDC1, PLXNA1, PNKP, PNP, PODNL1, PRCP, PWP1, RAD50, RASL12, REG1CP, REX1BD, RHOV, RNASEH2A, SFN, SLC35A1, SLC38A7, SMC1A, SOX11, SPR, SPX, SQOR, SRGN, STUB1, SYK,
SZRD1, TAF1A, TCF3, TIMP2, TMEM109, TMEM97, TNFRSF4, TRAPPC3, UBQLN2, UGCG, VAPB, XBP1

Down-regulated or lower (151):
ABCB11, ABCF3, ADCK2, ADH5, ADK, ADRB2, AGER, ALDH6A1, ANGEL2, AP3S2, APOBEC3G, APOC4, APOE, ARFGEF1, ASCL1, ASF1A, ASGR2, ASH1L, ATP6V0A1, ATRX, BCL6, BIRC3, BRCA2, BZW1, CACYBP,
CBFA2T2, CCN1, CDKL3, CENPC, CLEC16A, CLEC7A, COL4A3, COMMD4, COPB2, COPS2, CPSF7, CR2, CRAT, CRYBB1, CSF2RA, CTTN, CUL3, CYP2W1, CYP3A4, DAPK1, DBR1, DIAPH1, DICER1, DIO3, DKFZP434A062,
DLGAP4, DNAAF11, DNPH1, DPH5, DTX2, DUSP26, EIF3M, EIF5A, EML3, EPS8L1, ERAL1, ESYT1, ETHE1, EZR, FAM135A, FZD9, GABRR2, GH1, GHR, GLOD4, GM2A, GNB1L, H2BC8, HCG9, HEXIM1,
HFE, HLA-DQB2, HMOX2, HSPH1, IDUA, IFRD2, IL17RC, IL22RA1, IPPK, JMJD7, KBTBD11, KCNJ12, KCNQ2, KIAA0894, KLHL27, LAMP1, LGR4, LINC00574, LINC01565, MACF1, MAPKAPK2, MOG, NAV2, NKAPD1, NOTCH1,
NPBWR2, NPR2, NPY, NR2E3, NR2F6, OPCML, P2RY2, PACSIN3, PCCB, PDE4DIP, PLA2G2E, PLEKHH3, PMM2, PMP22, PNLIPRP2, PPFIBP1, PPP1R3A, PRAMEF11, PRKACB, PRR16, PSMD13, PTPN21, PTPRC, PVALB, PVR,
RAB27A, RADX, RARB, RBM15B, RECK, RFX5, RITA1, RRP8, RSU1, SLC5A6, SMYD3, SNCA, SRC, ST3GAL6, TCAF1, TCP11L1, TERF1, TIMCC, TIPARP, TOP2A, USP19, ZNF783, ZNF79, ZNHIT2, ZNHIT6,
ZSCAN12
